# BRD-A01960364_PD 00735_ASC_24.0_h_10.0_um

Organism: Homo sapiens
Source: Harmonizome dataset LINCS L1000 CMAP Signatures of Differentially Expressed Genes for Small Molecules
Set type: small molecule perturbation
Association: gene-small molecule associations by differential expression of gene following small molecule perturbation
Measurement: gene expression by L1000 assay

Increased expression (30):
- GATA3 (GATA binding protein 3)
- HHEX (hematopoietically expressed homeobox)
- TRIM2 (tripartite motif containing 2)
- MAGEA3 (MAGE family member A3)
- SLCO2A1 (solute carrier organic anion transporter family member 2A1)
- FSD1 (fibronectin type III and SPRY domain containing 1)
- CD74 (CD74 molecule)
- CD93 (CD93 molecule)
- CLDN8 (claudin 8)
- CST1 (cystatin SN)
- RHOBTB3 (Rho related BTB domain containing 3)
- KRT18 (keratin 18)
- MAOA (monoamine oxidase A)
- EPCAM (epithelial cell adhesion molecule)
- SLCO3A1 (solute carrier organic anion transporter family member 3A1)
- CDKN1C (cyclin dependent kinase inhibitor 1C)
- DPYSL3 (dihydropyrimidinase like 3)
- EEF1A2 (eukaryotic translation elongation factor 1 alpha 2)
- SPARCL1 (SPARC like 1)
- SOCS2 (suppressor of cytokine signaling 2)
- ARG2 (arginase 2)
- PERP (p53 apoptosis effector related to PMP22)
- RGS5 (regulator of G protein signaling 5)
- 1060P11.3
- NELL2 (neural EGFL like 2)
- MAP7 (microtubule associated protein 7)
- ACVR1B (activin A receptor type 1B)
- PCBP2 (poly(rC) binding protein 2)
- PODXL (podocalyxin like)
- GNAS (GNAS complex locus)

Decreased expression (28):
ABCC3, ACSL3, ACTN1, AKR1C1, COL5A2, COMP, CP, CSRP1, CTSK, CYFIP2, DDX17, DICER1, FAM30A, KCNMA1, KDELR3, MAGED1, MMD, MMP7, MPZL1, NRIP1, NRN1, PTGES, RABGAP1L, SPRY2, TFPI2,
UGCG, VCAM1, YME1L1
